Organism: Homo sapiens
Source: CM4AI KOLF21J CRISPRi Gene Perturbation Atlas, Harmonizome

Up-regulated genes (232):
ABCC3 ACADL ACER1 ACSS1 ADAMTS17 ADTRP AFF1 ALDOB ALKBH1 ALPK2 ANKUB1 AQP10 ARHGAP8 ASB17 ATP13A4 ATXN2 B3GALT2 BATF2 BBS9 BBX BDKRB2 BEND5 C10orf67 C16orf96 C2orf66
CACNA1S CAPSL CARNS1 CATSPERZ CC2D2B CCDC27 CCDC60 CD68 CD79A CD8B CDH10 CDH26 CEBPE CELA3B CENPP CES5A CFHR4 CGB7 CHRND CIMIP2B CIROZ CLDN22 CLEC4C CLEC4D CMIP
CNGB1 CNOT6L CNTROB COL19A1 CORIN CSNK2A3 CTSF CYP4Z1 DBH DCLK3 DHX40 DIP2B DLEC1 DLL4 DMRT2 DNAAF1 DNAAF8 DNAJC18 DSE EFCAB9 ENSA EPCIP ERVV-1 EVPLL EXOC3L4
FAM167A FAM237B FAM240A FBXL17 FIBIN FILIP1L FOXP3 GCLC GFI1 GJA9 GMEB1 GPR179 GPR33 GPR62 GPR75 GRID1 GRIN3B GSTCD H2AC19 H2BK1 HABP4 HAO2 HMX2 IFIT1B IFT70B
IL7 INHBB IP6K2 IRX1 KCNJ10 KCTD21 KIAA1549 KLHL34 LAMP3 LEKR1 LGALS7B LOXHD1 LRRC55 LRRIQ3 LRRIQ4 LTB LTK LYNX1 MAGEB17 MNX1 MRC1 MRPL42 MS4A12 MS4A15 MUC20
MUSK MYADM MYL4 MYL5 NGRN NHLH1 NLRP7 NMBR NPAS4 NR4A2 OLIG3 OR2A14 OR2A7 OVCH1 PCDHGA11 PDE4B PDE7B PDF PIERCE2 PIGV PIWIL3 PKD1L3 PKDREJ PLA2G5 PLEKHH3
PLK5 PNLIPRP2 PNMA5 PRDM1 PRELP PROZ PTGIS PTK6 PXDC1 RAC2 RALGAPB RASA4 RBM24 RDH8 RELN REPS1 RHAG RIIAD1 RNF141 ROBO4 RUNX2 SCEL SCIMP SCN10A SCN11A
SCRN3 SDS SFR1 SFTPD SGMS2 SHC4 SLC16A11 SLC4A1 SLC6A12 SMIM43 SMTN SOWAHB SP140 SPART SSPN STARD3NL STX16 SV2C SYNE3 SYT4 TADA1 TAS1R1 TBC1D26 TBC1D3B TBX22
TDRD6 TENT5D TF TFPI TLR6 TM6SF1 TMEM176B TMEM236 TMPRSS15 TNFAIP3 TNFSF9 TP53BP1 TP53TG5 TPBGL TRIM61 TSNAXIP1 TSPAN16 TUBA1C TXNDC8 UNC93A UPK2 UTS2B VAX2 VPS29 VWC2L
WDFY4 XG ZBBX ZCWPW2 ZIC2 ZNF134 ZNF648

Silenced gene: DCLRE1B
